Organism: Homo sapiens
Source: Enrichr library LINCS L1000 Chem Pert
Set type: genes differentially expressed after treatment with a drug or compound
Resource: https://clue.io/

Up-regulated or higher (19):
AMDHD2, APOOL, BABAM2, CRYGB, DCLRE1C, DCSTAMP, EPS8, FOXG1, IKBKB, INHBE, INVS, KCND3, KLHL26, LPGAT1, NPBWR2, RADX, TAF6, TBC1D31, XBP1

Down-regulated or lower (27):
- ADAM28 (ADAM metallopeptidase domain 28)
- ADH5 (alcohol dehydrogenase 5 (class III), chi polypeptide)
- AKT1 (AKT serine/threonine kinase 1)
- ALDH3A2 (aldehyde dehydrogenase 3 family member A2)
- ANO10 (anoctamin 10)
- ARFGAP1 (ARF GTPase activating protein 1)
- ASRGL1 (asparaginase and isoaspartyl peptidase 1)
- ATP2A3 (ATPase sarcoplasmic/endoplasmic reticulum Ca2+ transporting 3)
- BID (BH3 interacting domain death agonist)
- BIRC2 (baculoviral IAP repeat containing 2)
- BTBD7 (BTB domain containing 7)
- C6orf62 (chromosome 6 open reading frame 62)
- CDKN2D (cyclin dependent kinase inhibitor 2D)
- CLDN7 (claudin 7)
- COL4A3 (collagen type IV alpha 3 chain)
- COPZ2 (coat protein complex I subunit zeta 2)
- DYNLL1 (dynein light chain LC8-type 1)
- EPOR (erythropoietin receptor)
- FANCI (FA complementation group I)
- GRN (granulin precursor)
- GTF2H3 (general transcription factor IIH subunit 3)
- HGF (hepatocyte growth factor)
- LOC644450
- RETREG2 (reticulophagy regulator family member 2)
- SKIC2 (SKI2 subunit of superkiller complex)
- SLC1A4 (solute carrier family 1 member 4)
- SNCA (synuclein alpha)

Set: CPC006 HCC515 24H-nsc 23766-160.0
